Organism: Homo sapiens
Source: Enrichr library HDSigDB Human 2021
Set type: gene signatures collected for Huntington's disease research
Resource: https://www.hdinhd.org/

Genes (45):
- ADGRG4 (adhesion G protein-coupled receptor G4)
- ANGPT4 (angiopoietin 4)
- BFAR (bifunctional apoptosis regulator)
- C1QL4 (complement C1q like 4)
- CCDC15 (coiled-coil domain containing 15)
- CCR10 (C-C motif chemokine receptor 10)
- CNDP1 (carnosine dipeptidase 1)
- DSG2 (desmoglein 2)
- DUSP15 (dual specificity phosphatase 15)
- F7 (coagulation factor VII)
- FAR2 (fatty acyl-CoA reductase 2)
- FGF23 (fibroblast growth factor 23)
- FRG2 (FSHD region gene 2)
- FRG2B (FSHD region gene 2 family member B)
- FRG2C (FSHD region gene 2 family member C)
- GABRB2 (gamma-aminobutyric acid type A receptor subunit beta2)
- GDF6 (growth differentiation factor 6)
- GDPD4 (glycerophosphodiester phosphodiesterase domain containing 4)
- GIPR (gastric inhibitory polypeptide receptor)
- GZMM (granzyme M)
- HMGN3 (high mobility group nucleosomal binding domain 3)
- HNF1A (HNF1 homeobox A)
- HRK (harakiri, BCL2 interacting protein)
- IGDCC3 (immunoglobulin superfamily DCC subclass member 3)
- IL36B (interleukin 36 beta)
- LRFN4 (leucine rich repeat and fibronectin type III domain containing 4)
- OR5M11 (olfactory receptor family 5 subfamily M member 11)
- PLEKHS1 (pleckstrin homology domain containing S1)
- POLR3E (RNA polymerase III subunit E)
- RFPL1 (ret finger protein like 1)
- RFPL2 (ret finger protein like 2)
- RFPL3 (ret finger protein like 3)
- RFPL4A (ret finger protein like 4A)
- RFPL4AL1 (ret finger protein like 4A like 1)
- RPL36A (ribosomal protein L36a)
- RPL36AL (ribosomal protein L36a like)
- SERINC3 (serine incorporator 3)
- SNRNP25 (small nuclear ribonucleoprotein U11/U12 subunit 25)
- SOWAHA (sosondowah ankyrin repeat domain family member A)
- TBX15 (T-box transcription factor 15)
- TIMP4 (TIMP metallopeptidase inhibitor 4)
- TMPRSS11E (transmembrane serine protease 11E)
- TRPV6 (transient receptor potential cation channel subfamily V member 6)
- XK (X-linked Kx blood group antigen, Kell and VPS13A binding protein)
- ZNF316 (zinc finger protein 316)

Gene list: Genes Down-Regulated By HSP90 Inhibitor In Quadriceps Of WT Mice GSE95602
Study: GSE95602
